Organism: Homo sapiens
Source: Harmonizome dataset LINCS L1000 CMAP Signatures of Differentially Expressed Genes for Small Molecules
Set type: small molecule perturbation
Association: gene-small molecule associations by differential expression of gene following small molecule perturbation
Measurement: gene expression by L1000 assay

Increased expression (38):
APOD, ARG2, CD55, COL11A1, CXCL10, CXCL11, EPYC, ESR1, FGFR2, FN1, GIMAP4, IFI16, IL6ST, KCNJ2, KCTD12, KLK2, KLK3, KRT15, LAMP3, LDLRAD4, LPAR6, MME, MMP7, MSLN, MYLK,
NT5E, OSBPL10, P2RY14, RAB31, ROBO1, SCUBE2, STOM, TCL1B, TGFBR2, THBS1, TMEM100, TNFSF4, VNN1

Decreased expression (30):
1060P11.3, ACAT1, CA2, CD44, CYC1, DSP, EREG, FNBP1, GATM, GGH, GPI, GRB14, LAMP5, ME2, MT1E, NAMPT, NAV3, NHERF1, PLAGL1, PPIF, RBM47, RBP1, RPL37A, SLC19A2, TNS3,
TRIP6, TUBA4A, UGDH, VCAN, ZIC1

Gene set: BRD-K28452084_N-{1-[(cyclohexylamino)carbonyl]cyclohexyl}-N-(thien-2-ylmethyl)pyridine-2-carboxamide KUC104244N_HT29_24.0_h_10.0_um
